Organism: Homo sapiens
Source: Enrichr library LINCS L1000 Chem Pert Consensus Sigs
Set type: genes differentially expressed after treatment with a drug or compound
Resource: https://maayanlab.cloud/sigcom-lincs/#/Download

Up-regulated or higher (245):
SCG2, YIPF5, MAB21L2, MOB4, SELENOT, TPM4, CD58, CCNC, FGFR2, MPHOSPH6, LGALS1, ZNF395, SPTBN1, SERINC5, LYPLA1, ATP5F1C, CRK, PCLAF, PLIN3, C1QB, SPP1, ATP1B2, UBE2B, CANX, LEFTY1,
CHGB, MGP, STAT3, GGA2, PDGFRA, RAB11FIP1, EIF2S3, LYRM2, GAP43, PEG3, RBMS1, PLS3, STAR, DHDDS, RPP14, ICAM1, MPC2, LRRFIP1, CHMP1B, ZFP36, SOX4, CDR2L, ITM2C, NAA15, YWHAH,
ZNF207, C1QBP, PNMA2, RSL24D1, DHRS2, STMN2, PIEZO1, TOMM22, TSPAN6, PRDX3, CPT1A, HADHB, CLIC4, RGS4, LIMCH1, PDP1, GJA1, CREG1, FNDC3B, GGH, SNX5, BLNK, HSD17B6, ASS1, CGRRF1,
B3GNT2, RAB1A, UGP2, SQLE, FABP5, BAALC, IDH2, FAR2, CALD1, ZNF430, TFRC, TRAM1, EIF3M, LY6H, EFNA3, PHKA1, APLP1, SERPINE1, VSNL1, GLUL, SCAMP1, DSTN, NOLC1, CHI3L1, EZR,
NIP7, ADAT1, KLF6, MMP11, RIOX2, TMEM230, GINS1, CXADR, VTCN1, PDLIM3, CD59, ANXA6, CCL2, FDX1, ZC2HC1A, PALLD, MRPS28, AGPAT5, IER3, VDAC1, PSD3, NHERF1, IFT57, MRPS12, LGALS4,
CHIC2, ACTA2, GPNMB, S100A14, CD164, APOC1, ADORA2B, CA2, OPHN1, MGST3, IGFBP3, PRSS12, GABARAPL2, TCF7, HOPX, SLC4A4, RNASET2, DLD, CDH11, LAMTOR3, HK2, AK4, OXA1L, PGRMC1, S100A7,
SRSF1, CLEC11A, RALGDS, APOE, CDK14, ADK, ENC1, RAB5C, BEX1, LAPTM5, SELENOP, CYB5A, EIF5A, SDC2, C1QA, VAT1, NREP, SCD5, MFN1, RAB31, SLC1A3, CFAP20, KRT20, TAGLN2, HOXC6,
GREM1, RBP1, CDC50A, DUSP1, RBBP4, ADAM9, IARS2, STX1A, SAMD4A, DLK1, GLTP, ASPH, RHOB, SPARCL1, UBE2H, CYP4B1, DDX3X, AKAP1, PLSCR4, SGCE, FPGS, ITPR1, TMEM123, IGFBP5, ANO1,
LAMTOR5, EDN1, NDUFV2, ASL, WSB1, CIB1, EIF3I, FKBP5, HAND1, RFTN1, HNRNPK, SLC26A2, SRSF10, UBXN7, MTUS1, RPS6KA1, SUCLG2, NPIPB3, TSPAN7, YBX3, RETN, CD9, GTF2H3, HSBP1, FILIP1L,
NPY, KTN1, FCHO1, MPC1, FHL1, PXDN, RAB40B, NEK7, CD99, POLR2K, A2M, SH3BGRL, MT1E, PEG10, KRT19, PEBP1, SDHB, EDN3, ARHGDIB, RGCC

Down-regulated or lower (244):
BEX3, SERPINB6, KRT5, SEMA4C, QPCT, MICAL2, FEZ1, MET, GREB1, LRRC15, SLC3A2, SEC16A, ATF5, PF4, CST3, CBLB, KRT13, GNAL, MSMB, MAP4K4, AKR1C1, BAG3, ITK, AGR2, SH3BP4,
PITPNC1, PSMB9, SCRN1, TGFBI, TSC22D1, AKR1C2, FKBP11, SLC7A11, GALC, XPOT, PDZK1, IFI35, BPIFA1, APOB, PPBP, CYTIP, SLC47A1, ZNF586, SORBS1, MICB, S100P, GMPR, LYPD1, MYCL, SNCA,
TSPAN13, ADGRG6, GZMB, KEAP1, LDOC1, POMZP3, GDF15, RGS2, GZMH, ELOVL6, CTH, NID1, RTN1, SOCS2, COBLL1, LXN, LY6E, GALNT3, ALDH3A1, CHST2, FCER1A, NEO1, ZNF329, VOPP1, CXCL6,
ACP2, LAPTM4B, S100A8, CAVIN3, ITGBL1, PANK2, STATH, MB, HSPH1, MYBL1, WFDC2, CALCA, HSPB8, TARP, ASCC3, HSPA6, CFB, ZNF532, TFPI, LEF1, TYRP1, PRAME, PIGG, KIT, ANXA1,
FRZB, RLN2, IL10RA, VEGFC, MDC1, FCN1, ARFGAP2, NR4A1, HSPA1A, PTGS2, FBLN1, SIX2, KLF10, GYG2, PRUNE1, AMOTL2, PTHLH, EOGT, CDK17, CSTA, ADGRG2, PCP4, AQP3, PHLDA2, CD93,
CX3CR1, AMACR, ROBO1, CD8A, P3H2, PDGFD, PPM1H, PARVB, LTBP3, KLRK1, CD36, HBB, ST7, XCL1, PLA1A, S100A12, KYNU, RXRA, TRIP6, SELP, DACH1, JCHAIN, LCN2, PLXNC1, SIDT2,
TMEM109, TSKU, PIR, ADCY1, CCL5, SRF, RCN1, SERPINE2, BAZ2B, SMARCA2, DCTD, ZBED1, CD38, DKK1, BASP1, MYO10, FBXO7, NELL2, PLK2, SRD5A1, RRBP1, CTCF, XBP1, DCN, VWF,
DKK4, KLRF1, KLRD1, KRT15, GNG11, NRGN, STAMBP, VCAM1, IL7R, SMARCA4, ABCC4, RABGGTA, CSF2RB, COL15A1, AREG, FOXA1, NMT1, ALAS2, FECH, STC1, CXCL5, RIPOR2, CLGN, DNAJB1, SP2,
TFPI2, NKX3-1, MDFIC, DCLK1, PPIE, ARG2, CASP1, AKAP7, ITPR3, SPOCK1, DNAJB12, INTS6, ERMP1, SLC11A2, SCUBE2, MLPH, GNLY, TRIM68, TFAP2A, PMEL, EGFL6, CDC42EP3, MAF, PRF1, SNAI2,
STK26, ARHGAP1, IGFBP6, GZMA, CYP1B1, DDIT4, PLCB1, TATDN2, NPY1R, HBD, TUBB2B, NOTCH2, SLC7A1, EML3, TSC22D3, MMP1, CHAC1, PLEKHA5, KRT14

Gene set: 3-CPMT
